Gene set: MW-STK33-97
Species: Homo sapiens
Database: Enrichr library LINCS L1000 Chem Pert Consensus Sigs
Set type: genes differentially expressed after treatment with a drug or compound
Resource: https://maayanlab.cloud/sigcom-lincs/#/Download

Up-regulated or higher (247):
IFRD2, FBP1, FIS1, LTBP3, ABCC3, GALNT14, DRAP1, RETREG2, GAL, PPRC1, ARPC4, LAMC3, NOSIP, SNX7, SMURF2, RPS6KA1, PNMA1, SST, RAD9A, NDUFV1, PPP1CA, SACS, RBP4, EDN1, TMEM97,
CANT1, AZU1, HNRNPM, MAB21L1, CTSA, GSPT2, CYBA, ELANE, MXRA7, OLFM4, TXLNA, SCG5, SUPV3L1, TMEM176B, ATP1B3, AOPEP, CDK6, CDC25A, F2RL1, ITGBL1, PENK, PNPLA6, UNC93B1, LPCAT1, BMP2,
MGP, GOLGA8A, VAMP8, SLC35E3, ZNF721, DDRGK1, CEBPD, ANXA3, ADIRF, HOXC10, PEG3, DLX2, AKAP12, SLC5A6, CDC20, NFIB, ANOS1, INSR, FBXO21, CDC42, IL13RA2, FABP5, PTGIS, RBM34, AMIGO2,
ATP5F1E, SPATA20, RDH14, FEZ1, PUF60, MT1F, FCN3, CTSG, LYZ, COL14A1, PCSK1N, C7, KRT18, VPS51, SMAD7, SLC39A4, SCRG1, MCOLN1, EXOSC4, CRK, CRISPLD2, ZEB2, ASS1, STXBP2, HOMER1,
TLE4, SCAF4, ZNF512B, MT1G, ASL, SCAND1, NOP14, PROM1, NETO2, JADE2, BST2, TBL1X, PRKCZ, CPSF6, GNPTAB, PLAC8, DPYSL2, SLC38A1, EIF5, IRX5, ZNF423, SRRT, RRBP1, JADE1, MRPL20,
IFI27, NDUFS8, RASSF4, MNT, RPS27L, CAD, CSK, GRWD1, PGLS, CADM1, KCNJ16, WSB1, PNMA2, SOWAHC, FPGS, CFD, SAC3D1, RPL36, EDNRA, CTSW, CD70, HOXC4, MRPL12, DIXDC1, ARL4A,
TAGLN, PRKX, ACAT1, GATA6, PIK3R1, AXL, CPT1A, MEPCE, SLC12A2, DNAJB1, ATP9A, KRT7, CES2, FRZB, TAP1, LAMP5, FBXW12, CTSD, PRDX2, PAPSS2, CLGN, DCX, PPP1R14B, PWWP3A, GAP43,
DYRK2, GSTM3, FKBP14, NID1, SPOCK2, DEGS1, LAP3, COMP, PRKCA, LPL, PIK3CD, TGFB3, TENT5A, PDZD2, VPS37B, GOLGA8H, PXMP2, CLU, MAGED1, PFAS, ABCF3, TRIM14, NBEA, SOBP, JMJD6,
PDGFA, CHGB, REX1BD, ADGRG6, HSPA8, CXCL13, CXCL6, MEST, METRN, CDH17, CYP3A5, ZNF593, TAX1BP3, GPX7, CEBPA, ATP5F1D, SFPQ, VCAM1, IRF8, ZNF160, RLF, HOXC6, RHOF, LSM5, PRTN3,
TARP, IRF7, LY6E, INAVA, PEBP1, HGF, ARPC1B, DNAJC12, PDE4D, SYNM, LGALS3BP, SNRPG, NAP1L3, DACH1, RNASET2, HOXA10, TENT4A, AKR7A2, MAB21L2, APRT, NPTX2, MT1X

Down-regulated or lower (246):
ABCC4, ABLIM1, ACSL1, ACSM3, ADAM28, ADM, AIDA, ALDH1A1, APOBEC3B, ARHGAP32, ARID5B, ASPH, ATF3, ATP2B4, ATP6V1D, ATP6V1E1, AZGP1, BUB1B, C3, CADPS2, CALM3, CAMK2N1, CANX, CAST, CAV1,
CAV2, CD164, CD59, CD74, CDH1, CDK14, CDK2, CELSR1, CENPE, CENPU, CEP55, CEP70, CETN2, CHMP5, CHN1, CHN2, CHST1, CIAO3, CLCN3, CLDND1, CLIC4, CLIP1, CNN3, COL15A1, COL1A2,
COL4A5, COL5A1, COL5A2, COL6A3, CPA3, CRABP2, CRISP3, CRKL, CRYL1, CST1, CST6, CTSV, CXCL8, CYB5A, DCT, DDIT4, DEPP1, DMD, DOCK9, EGR3, EHF, ELOVL5, EMC2, EMP1, EMX2,
ENO2, EPHA4, EPHB2, ESRP1, EXTL2, EYA2, FGFR3, FILIP1L, FKBP1A, FLOT1, FOLR1, FZD6, GAD1, GDF15, GJA1, GJB1, GLUL, GPNMB, GRAMD1C, GRB7, GRIA2, GTPBP2, GYPC, HLA-DOB, HLA-DRA,
HMGB2, HMGCR, HOPX, HOXB2, HPGD, HSDL2, HSPA4, IDO1, IFI16, IFT57, IGFBP5, IL1RN, IPO13, JUN, KANK1, KLK10, KLK6, KLK8, KRT1, KRT15, KRT2, KRT23, KRT5, KRT6A, KRT6B,
KTN1, LEF1, LGMN, LGR5, LTBP1, LTF, LY96, MAN2A1, ME2, MEIS1, MELK, MFAP2, MKNK1, MLPH, MMP1, MMP12, MMP9, MYO6, MYOF, NAV2, NCK1, NCKAP1, NDRG2, NECAP1, NEK2,
NMI, NRN1, NRXN3, NT5E, NUPR1, NUSAP1, OVGP1, PALMD, PAMR1, PAPSS1, PCK2, PELI1, PERP, PFN2, PI3, PIK3CA, PITX1, PLOD2, PLPP3, PLS3, PMEL, POLR2K, PPL, PRAME, PSAT1,
PSIP1, PSMD10, PTK2, PTK2B, PXN, QPCT, RAB25, RAI14, RALB, RANBP9, RASGRP1, RDH11, RGCC, RGS20, RHCG, RHOBTB3, RNASE1, S100A7, S100A8, S100A9, SCEL, SCGB1D2, SCGB2A1, SCGB2A2, SCNN1A,
SEC14L1, SELL, SERPINA1, SERPINA3, SERPINA6, SERPINB2, SERPINB3, SERPINF1, SGK1, SHROOM2, SOX17, SPINK5, SPRR1B, SPRY1, STXBP6, SUN1, TACSTD2, TCEA1, TCEAL9, TMED10, TMEM123, TNC, TNFSF10, TPX2, TRIB2,
TRIM2, TSPAN7, TUBB2A, TYR, TYRP1, UBE2A, UGP2, UPF3B, VAMP7, VEGFA, VTCN1, WFDC2, WLS, WNK1, WNT5A, XBP1, YWHAH, YWHAZ, ZFP36L1, ZIC1, ZNF395
